# USP4

Organism: Homo sapiens
Source: Harmonizome dataset CM4AI KOLF21J CRISPRi Gene Perturbation Atlas
Set type: gene perturbation
Association: gene-gene perturbation associations by differential expression of gene A following perturbation of gene B
Measurement: gene expression by RNA-seq

ubiquitin specific peptidase 4 (proto-oncogene). The protein encoded by this gene is a protease that deubiquitinates target proteins such as ADORA2A and TRIM21. The encoded protein shuttles between the nucleus and cytoplasm and is involved in maintaining operational fidelity in the endoplasmic reticulum. Three transcript variants encoding different isoforms have been found for this gene. [provided by RefSeq, Oct 2011] (NCBI Entrez Gene Database, 7375)

Increased expression (290):
ARSA, OR56A1, GNGT2, PLD6, CRIP1, ARHGAP30, FAM186A, OLIG1, IRX3, CFAP47, SPOCD1, LHX1, CFAP73, CNGB3, NGEF, ELF4, ABCG8, TTC21A, SP140, MYLK3, GPR87, ZHX1, FKBPL, ACRBP, PPRC1,
KLHL10, TNNI1, C1orf87, SIRPA, ASPG, MROH5, NPY5R, SCNN1G, PGBDF, TNC, TMEM177, KCNJ9, TMEM100, DDR2, CCDC68, NPSR1, RASSF10, AADACL3, DIRAS3, MYOM2, OR7D2, HEPHL1, TMPRSS3, STOML1, SLC2A5,
ANO3, ATOH1, PTGS2, MYO16, LGALS9, TMC2, KLLN, S100A1, LONRF3, FGFR3, RAPSN, RABGAP1L, CA7, C10orf53, ADAMTSL2, ZNF552, PROC, KHDC3L, WDR64, ADAT3, OR2B11, NPIPB8, RNF113B, CAPN13, ACTL10,
COX7A1, LIPC, ATP13A4, CPNE5, SPDYE6, ZNF98, P2RY8, UIMC1, KLHL35, MAP1LC3C, C5orf52, TMIE, MC1R, MIA, CCDC92, TACSTD2, MSX1, LIX1, IL31RA, PEX12, OAF, FAM43A, C1QL2, FABP9, PIGZ,
ARHGAP15, PTX3, SPINK6, HCRTR1, JRKL, ZFP57, GLUD2, ARMC12, GAA, PCDHB9, PABPC1L2B, SLC46A1, SCN2A, OR52H1, SBSN, HLF, ABHD15, ZNF12, ZNF747, FAM167A, C1orf53, WDR87, AKR7L, MS4A4E, MS4A4A,
LYST, SLC49A3, ZNF624, KCNF1, CLEC4E, HUS1B, H2BW2, APBB3, DNAAF6, IQCN, BST1, DCDC2B, FBXO47, JSRP1, ANKRD63, C12orf60, CFAP157, CCL27, ZNF132, ERFE, AP4B1, ODAPH, DQX1, LYG2, C11orf91,
AQP7, ARR3, EGR2, KLK6, CHIT1, RBPJL, POU4F1, PPP1R27, CPNE8-AS1, GDPGP1, STRC, GOLGA8K, GOLGA8H, MZB1, CFAP144, NLRP14, MAGEL2, LINC02762, ACP7, MESP1, USP35, CYP3A5, NT5DC4, H3C3, VAV1,
NR5A1, PLAC8, INCA1, SLC22A31, SLC38A8, LRRK2, CHRNB3, PITX3, C16orf54, MNX1, NPC1L1, LKAAEAR1, APOA1, TMEM81, C17orf78, MMP10, TRAF3IP3, PPP1R3C, CD33, WFDC13, CHTF8, SPI1, GPAT2, MGAM, NR4A2,
ALX1, KCNH6, PCDHGA12, PFKFB1, GPT, TMEM220, ZAR1, PADI2, PADI1, SAP25, C5AR2, PRR15L, BATF2, NTSR1, LOC112694756, BOLL, DEPP1, P2RX7, PCDHGB4, PCDHGB6, ACOX2, SP100, SLITRK3, PIK3C2G, PSMA8,
TNFRSF11B, IL10RA, SLC51B, PTBP3, CD86, LAMP5, LCP1, CYP2C19, PLG, CBFA2T3, CCDC154, TPM2, STARD4, CCNT1, PTPN4, PTPN12, NDRG3, KIAA1671, SYCE3, VWF, PSME1, MID1IP1, UBE2O, GANC, TMEM126B,
RNF126, CTNNBL1, PDS5A, HSBP1L1, PIGO, CDC123, STK31, MAGEE1, SPATA21, PELI3, VAMP5, LRRC45, NKD1, RHBDF1, RBM33, IFT74, MAP1B, AIP, REXO4, NSRP1, DCBLD2, CEACAM19, PRSS53, FNTA, ASAP1,
SLC25A37, LRRC47, PLPP1, SCARF2, RAPGEF3, ARHGEF17, LRRTM3, ABHD18, ZNF528, ESD, B3GNT2, PHF1, CABIN1, CGNL1, TMEM151B

Decreased expression (129):
- H2AC16 (H2A clustered histone 16)
- MAN2B2 (mannosidase alpha class 2B member 2)
- TRAF1 (TNF receptor associated factor 1)
- ALKBH6 (alkB homolog 6, nucleotide demethylase)
- KREMEN2 (kringle containing transmembrane protein 2)
- ZFTRAF1 (zinc finger TRAF-type and ring finger containing 1)
- ZBTB12 (zinc finger and BTB domain containing 12)
- LRRC37A2 (leucine rich repeat containing 37 member A2)
- CD7 (CD7 molecule)
- SPIN2B (spindlin family member 2B)
- GUCY1B1 (guanylate cyclase 1 soluble subunit beta 1)
- SDHAF3 (succinate dehydrogenase complex assembly factor 3)
- RNF32 (ring finger protein 32)
- DNAAF8 (dynein axonemal assembly factor 8)
- FMO2 (flavin containing dimethylaniline monoxygenase 2)
- GJA4 (gap junction protein alpha 4)
- IRX5 (iroquois homeobox 5)
- RBM15B (RNA binding motif protein 15B)
- SRSF3 (serine and arginine rich splicing factor 3)
- GABBR2 (gamma-aminobutyric acid type B receptor subunit 2)
- ARSL (arylsulfatase L)
- STK17B (serine/threonine kinase 17b)
- ZBTB49 (zinc finger and BTB domain containing 49)
- ZNF461 (zinc finger protein 461)
- RAG2 (recombination activating 2)
- LRCH4 (leucine rich repeats and calponin homology domain containing 4)
- C5orf63 (chromosome 5 open reading frame 63)
- CCZ1B (CCZ1B vacuolar protein trafficking and biogenesis associated)
- CRB2 (crumbs cell polarity complex component 2)
- CSE1L (chromosome segregation 1 like)
- SYCE2 (synaptonemal complex central element protein 2)
- NCMAP (non-compact myelin associated protein)
- JCAD (junctional cadherin 5 associated)
- SPINK2 (serine peptidase inhibitor Kazal type 2)
- SACK1G (scaffolding CK1 anchoring protein G)
- KLF10 (KLF transcription factor 10)
- DLEC1 (DLEC1 cilia and flagella associated protein)
- RPH3AL (rabphilin 3A like (without C2 domains))
- SPMIP2 (sperm microtubule inner protein 2)
- CNOT6 (CCR4-NOT transcription complex subunit 6)
- CDYL (chromodomain Y like)
- FURIN (furin, paired basic amino acid cleaving enzyme)
- TTC7A (tetratricopeptide repeat domain 7A)
- PCDHA10 (protocadherin alpha 10)
- OVOL1 (ovo like transcriptional repressor 1)
- SAXO4 (stabilizer of axonemal microtubules 4)
- ARK2C (arkadia (RNF111) C-terminal like ring finger ubiquitin ligase 2C)
- NCOA7 (nuclear receptor coactivator 7)
- DNAH17 (dynein axonemal heavy chain 17)
- PLA2G4A (phospholipase A2 group IVA)
- TMEM150B (transmembrane protein 150B)
- EIF3B (eukaryotic translation initiation factor 3 subunit B)
- BIK (BCL2 interacting killer)
- GPM6B (glycoprotein M6B)
- S1PR5 (sphingosine-1-phosphate receptor 5)
- SULT1C4 (sulfotransferase family 1C member 4)
- SLCO5A1 (solute carrier organic anion transporter family member 5A1)
- ZNF773 (zinc finger protein 773)
- ZWINT (ZW10 interacting kinetochore protein)
- CSPG5 (chondroitin sulfate proteoglycan 5)
- CSPG4 (chondroitin sulfate proteoglycan 4)
- PPP4C (protein phosphatase 4 catalytic subunit)
- MPND (MPN domain containing)
- SLC35A2 (solute carrier family 35 member A2)
- TUB (TUB bipartite transcription factor)
- DPYSL2 (dihydropyrimidinase like 2)
- HAUS3 (HAUS augmin like complex subunit 3)
- ARMC5 (armadillo repeat containing 5)
- PRRC1 (proline rich coiled-coil 1)
- SDAD1 (SDA1 domain containing 1)
- WDR5 (WD repeat domain 5)
- TMSB15B (thymosin beta 15B)
- DNAJC9 (DnaJ heat shock protein family (Hsp40) member C9)
- HLA-DOA (major histocompatibility complex, class II, DO alpha)
- IMPDH1 (inosine monophosphate dehydrogenase 1)
- HMGB1 (high mobility group box 1)
- NFYC (nuclear transcription factor Y subunit gamma)
- SUSD6 (sushi domain containing 6)
- USP4 (ubiquitin specific peptidase 4)
- NQO2 (N-ribosyldihydronicotinamide:quinone dehydrogenase 2)
- ZNF146 (zinc finger protein 146)
- NEXN (nexilin F-actin binding protein)
- POLR3A (RNA polymerase III subunit A)
- UBR4 (ubiquitin protein ligase E3 component n-recognin 4)
- ARFGAP3 (ARF GTPase activating protein 3)
- CENPO (centromere protein O)
- ZNF609 (zinc finger protein 609)
- FEN1 (flap structure-specific endonuclease 1)
- TAX1BP3 (Tax1 binding protein 3)
- BTF3 (basic transcription factor 3)
- PEX7 (peroxisomal biogenesis factor 7)
- CTDSPL2 (CTD small phosphatase like 2)
- CD320 (CD320 molecule)
- SERPINF1 (serpin family F member 1)
- GLIPR1L1 (GLIPR1 like 1)
- FANK1 (fibronectin type III and ankyrin repeat domains 1)
- EFNB1 (ephrin B1)
- OSCAR (osteoclast associated Ig-like receptor)
- SUSD4 (sushi domain containing 4)
- SMIM24 (small integral membrane protein 24)
- NUDT16L1 (nudix hydrolase 16 like 1)
- OTOGL (otogelin like)
- PIERCE2 (piercer of microtubule wall 2)
- CDAN1 (codanin 1)
- PPARG (peroxisome proliferator activated receptor gamma)
- LONRF1 (LON peptidase N-terminal domain and ring finger 1)
- CREB3L1 (cAMP responsive element binding protein 3 like 1)
- ETAA1 (ETAA1 activator of ATR kinase)
- JARID2 (jumonji and AT-rich interaction domain containing 2)
- CHD9NB (CHD9 neighbor)
- LRRC51 (leucine rich repeat containing 51)
- BMP1 (bone morphogenetic protein 1)
- CAMK2N2 (calcium/calmodulin dependent protein kinase II inhibitor 2)
- HNRNPR (heterogeneous nuclear ribonucleoprotein R)
- EP300 (EP300 lysine acetyltransferase)
- CXCL17 (C-X-C motif chemokine ligand 17)
- B4GALT5 (beta-1,4-galactosyltransferase 5)
- TSSC4 (tumor suppressing subtransferable candidate 4)
- PDIA5 (protein disulfide isomerase family A member 5)
- MTLN (mitoregulin)
- ABCA1 (ATP binding cassette subfamily A member 1)
- UQCRC1 (ubiquinol-cytochrome c reductase core protein 1)
- ZNF106 (zinc finger protein 106)
- DRAP1 (DR1 associated protein 1)
- REPS1 (RALBP1 associated Eps domain containing 1)
- KIF24 (kinesin family member 24)
- DNTTIP1 (deoxynucleotidyltransferase terminal interacting protein 1)
- FBXO31 (F-box protein 31)
- TIMM21 (translocase of inner mitochondrial membrane 21)
